Gene list: Salmeterol
Species: Homo sapiens
Database: Harmonizome dataset DeepCoverMOA Drug Mechanisms of Action
Link: https://pubchem.ncbi.nlm.nih.gov/compound/5152
Set type: drug perturbation
Association: gene-small molecule associations by differential expression of gene following small molecule perturbation
Measurement: protein expression by mass spectrometry

High expression (100):
TUB, EPHA4, APOB, HMGCR, TTLL4, FGFBP1, DNAH5, HMGCS1, INPP5J, FDFT1, MSMO1, SCD, CELSR3, PCSK9, SQLE, NDFIP1, IDI1, KDM5B, PRAME, PISD, PARP16, MVK, TACSTD2, BHLHE40, LDLR,
NCOA4, CYP51A1, SLC6A17, DHCR7, FTL, ACSS2, LCORL, DYNLT3, TMEM135, LSS, ERG28, ISG20, HSD17B7, NDFIP2, F13A1, CCAR2, FADS1, LPIN1, MARCHF7, DHCR24, H1-0, AREG, ABCC9, LSM10, ACAT2,
HAL, HBA1, TRIM2, PLPP2, NBR1, MCL1, FAM53C, BMPR2, KMT2B, PANK3, RNF223, PRELID1, IGSF8, SREBF2, SC5D, IFITM3, APOE, MVD, S100A14, ALDOC, ARNT2, PBXIP1, PIP, ANKRD22, CDS1,
ENPP5, POMT1, CFAP58, RUNDC1, TAF3, NDRG1, HIVEP1, PLEKHN1, H2AZ1, ACOT8, GPN3, PGPEP1, NEU1, SIGIRR, DHRS1, FDPS, SCARB1, CBFA2T2, B3GNT3, CD63, EMP3, PARP9, PECR, FAR1, SLFN5

Low expression (98):
SBSN, PEDS1, AZGP1, PROS1, CLN5, SMPD1, NAAA, PPTC7, SDHAF3, GAS6, PES1, ZC3H14, SLC41A3, PLIN2, PPT1, ELL3, F3, TOP1MT, CREG1, MSH5, ASAH1, TMEM230, PXYLP1, METAP1D, FAT2,
KLHL29, CTNNAL1, BCL2L12, ANTKMT, HIPK1, RSAD1, TMEM9, E2F8, ZNF189, FASTKD3, RAD52, FOXRED2, SLC22A5, NKAPD1, MTG1, MTRF1L, ODC1, MTRF1, ALDH1L2, ATPSCKMT, ALKBH1, MLYCD, AADAT, AXIN2, MMAA,
AKNA, H2BC26, CHCHD1, RPE, DDN, COQ7, TAF1D, PUSL1, CCN1, ZNF624, TSPAN4, COPRS, ENDOV, RARA, TSPAN31, PARPBP, RGN, CST6, SOX7, SLC7A6, COX10, BOD1, ACAD10, ZNF12, SLC39A14,
CDC20, ZIC2, TWF1, RUFY3, BPNT2, GSE1, PLK1, COA5, ZNF7, ZNF227, CCDC138, MRPL20, DYNLT2B, ALDH3B1, MRPL28, ZNF121, BAIAP2, MYOM2, MRPL41, AEN, ALKBH7, MAPK12, LRP4
